Gene list: Myb KO mouse GSE19528 sample 2197
Species: Mus musculus
Database: Enrichr library Gene Perturbations from GEO
Study: GSE19528
Set type: genes differentially expressed after knockdown, knockout, mutation or overexpression of the named gene
Resource: http://www.ncbi.nlm.nih.gov/geo/

Up-regulated or higher (251):
1200015M12Rik 2410006H16Rik 3930401B19Rik A130040M12Rik Abhd8 Acat1 Actg1 Ahcy Als2cl Anp32b Ap2s1 Arhgdia Arhgef3 Arl4c Atp1b3 Atp5f1d Atp5f1e Atp5mc3 Atp5me Atp5mj Atp6v0d1 B2m C1qbp Ca2 Capn3
Card6 Cass4 Ccr7 Cct5 Cd2 Cd27 Cd52 Cd53 Cept1 Cks1b Cnn2 Cox5a Cox7a2l Crispld2 Dnajc15 Dock2 Drc1 E430024C06RIK Eef1b2 Eef1g Eef2 Eif2s3x Eif3e Eif3i Emb
Epsti1 Fabp5 Fbl Fdx1 Fkbp1a Fosl2 Fxyd5 Gas5 Glrx5 Gm10269 Gm10335 Gm10709 Gm12191 Gm12508 GM3601 Gm4076 Gm5526 Gm8225 Gng10 Gpsm3 Gramd2b Gstp1 Gzma Hba-a2 Hbb-b1
Hint1 Hmgn1 Hpf1 Hsd11b1 Hsd17b11 Hsp90ab1 Hspd1 Hspe1 Ifi47 Il18r1 Il2ra Impdh2 Irf6 Iscu Itgb7 Itm2a Itm2b Jakmip1 Kpna2 Ldha LOC100044627 LOC100048552 LOC100503055 LOC100504120 LOC630855
Lpar6 Lsp1 Ltb Macroh2a1 Maf Mndal Mrpl23 Myb Naca Ndufb10 Ndufb11 Ndufb5 Ndufb9 Ndufc1 Ndufs2 Ndufv2 Ndufv3 Nme1 Nme2 Npc2 Npm1 Pabpc1 Park7 Pbdc1 Pde3b
Pebp1 Pgam1 Pkm Plekhf1 Plxnd1 Polr2k Ppdpf Ppib Prex1 Prkcq Psmg1 Rasa3 Rnaset2a Rpl10 Rpl10a Rpl11 Rpl13 Rpl13a Rpl14 Rpl14-ps1 Rpl15 Rpl17-ps10 Rpl17-ps9 Rpl18 Rpl19
Rpl21 Rpl22 Rpl22l1 Rpl23 Rpl26 Rpl27a Rpl28 Rpl3 Rpl31-ps12 Rpl32 Rpl34 Rpl35 Rpl36 Rpl36al Rpl36a Rpl37a Rpl37rt Rpl38 Rpl4 Rpl6 Rplp0 Rplp1 Rplp2 Rps10 Rps11 Rps12
Rps13 Rps15 Rps18 Rps18-ps6 Rps19 Rps2 Rps20 Rps21 Rps23 Rps26 Rps27a Rps27rt Rps28 Rps5 Rps6-ps4 Rps6ka1 Rps7 Rps8 Rps9 Rpsa Rras2 Rtraf S100a10 S100a11 Scart2
Selenop Selplg Septin9 Sesn1 Sgk1 Sh3bgrl3 Shisa5 Slc25a37 Slc25a4 Slc6a19 Snhg6 Snhg8 Snrpd2 Snrpf Snrpg Snx1 Socs3 Srgn Ssh2 St6gal1 Stambpl1 Stat4 Stk10 Stk4 Stt3b
Tdrp Tecpr1 Tesc Tgtp1 Thy1 Tiparp Tkt Tle5 Tle6 Tmem71 Tmsb10 Tnfaip8l2 Tnip1 Tomm6 Lcp1 Traf1 Trgv3 Trim26 Uqcr11 Uqcrb Uqcrh Usp18 Xist Ybx3 Zfas1

Down-regulated or lower (348):
1700097N02Rik, 2700079J08Rik, 6430706D22Rik, 6820431F20Rik, A730056I06Rik, A930002I21Rik, A930003A15Rik, Acp5, Actb, Actr3, Ada, ADSS, Agfg2, AI504432, Akap12, Akap8, Ankrd13a, Ano6, Anp32e, Anxa2, Ap3s1, Aqp11, Arhgdib, Arid2, Arl6ip1,
Arpp21, Arsi, Atl2, Atp6v0c, B230214O09Rik, Bach1, Bambi-ps1, BC094435, Bcl6, Btg2, Bud31, Bzw1, C1galt1, Cactin, Calm2, Camk4, Caprin1, Capza1, Casp2, Cbfb, Cbl, Cbx4, Ccm2, Ccnd3, Ccng2,
Cd164, Cd1d1, Cd247, Cd24a, Cd3g, Cd4, Cd6, Cd96, Cdk17, Cdkn2d, Celf2, Cep85, Chaserr, Chmp1b, Clk1, Cnot2, Cnot6, Commd1, Csrp1, Ctcf, Ctnnb1, Cxcr4, Cyb5a, D17H6S56E-5, Dck,
Dctn6, Ddit4, Ddx17, Ddx39a, Ddx3x, Ddx3y, Ddx5, Ddx54, Def6, Desi1, Dgke, Dgkeos, Dgkz, Dhrs3, Dhx15, Dhx9, Dnaja1, Dnajb1, Dnajc7, Dntt, Dynll1, Edem1, Eef1a1, Eif2s3y, Eif4a1,
Eif4a2, Eif4e3, Elf1, Endou, Erdr1x, Ets1, Ezh2, Ezr, F13a1, Fam107b, Fam216a, Fbxl12, Fbxl14, Fgfr1op2, Fmnl2, Ftl1, Ftl2-ps, Fyb1, Gbp8, Gfi1, Gimap9, Glcci1, Gm13430, Gm19579, GM20253,
Gm2710, Gm3579, Gm5805, Gm6788, Gmfg, Golga7, Gpbp1, Grk2, Gse1, Gsn, Gtf2h4, H2-Q2, H2az1, H2az2, H2bc22, H2bc27, H3f3a, H3f3b, H3f5, H4c3, Hacl2, Haus3, Hibadh, Hmgb1, Hmgb1l,
Hmgn2-ps1, Hnrnpa2b1, Hnrnpab, Hnrnpf, Hnrnph1, Hpcal1, Hsdl1, Hspa8, Icam2, Ifngr1, Il17ra, Irag2, Itga6, Itpr1, Kdm3a, Klhl6, Lat, Lbr, Lck, Ldhb, Lgals9, Lig4, Lmnb1, LOC100503297, LOC100503721,
LOC381765, LOC665506, Lonrf1, Lxn, Ly6d, Map1lc3b, Mbtd1, Mbtps1, Mcl1, Mfhas1, Mier1, Mns1, Morf4l1, Morf4l1-ps1, Mprip, Mrfap1, Mrpl24, Msl2, Mta2, Psap, Mylip, Nabp1, Nebl, Nfatc3, Nfkbia,
Nherf1, Cnp, Nr3c1, Tec, Nrip1, Nrros, Nsg2, Oaz1, Ogt, Osbpl8, Ostm1, Pcmtd2, Pfn1, Phf23, Pik3ip1, Pknox1, Pnrc1, Ppia, Ppp1ca, Ppp1r3b, Ppp2ca, Ppp2r5a, Ppp4c, Ppt1, Pqbp1,
Prep, Prps2, Prr14, Psma6, Psmc4, Pten, Ptma, Ptprf, Pycard, Qrich1, Rad21, Rag1, Rag2, Rap1b, Rapgef3, Rbbp4, Rbm3, Rcsd1, Rgcc, Rmnd5a, Rnf125, Rnf145, Rnf167, Rnf187, Rpa3,
Rpl39-ps1, Rsrp1, Saraf, Sash3, Satb1, Scn4b, Selenok, Sema4d, Sf3b1, Sh2d1a, Sh3bgrl, Sin3b, Skp1, Slamf1, Slamf6, Slc16a1, Slc28a2, Slc30a4, Slc38a2, Slc43a1, Slc44a2, Smarca4, Smarcd2, Smc4, Smoc1,
Snu13, Sox4, Sp3, Spata13, Spint2, Sqstm1, Srsf1, Srsf3, Srsf4, Srsf5, Srsf6, Srsf7, Ssbp2, Ssna1, Stag2, Stap1, Stat5a, Stat5b, Stmn1, Sun2, Supt4b, Swi5, Taf9, Taf9-ps, Tagap1,
Tap2, Tapt1, Tardbp, Tbc1d10c, Tcf12, Tcf7, Tcra, Tcrb-J, Tdp2, Tdrd5, Tespa1, Themis, Tmsb4x, Tnfaip3, Tra2b, Trat1, Trav9d-3, Trim11, Trim17, Trim28, Trp53inp1, Tsc22d3, Tspan13, Txnip, Ubald2,
Ubb-ps, Ube2s, Ubl5, Uspl1, Wasf2, Xbp1, Xlr4b, Xrcc6, Xtbd1, Ypel2, Ythdc1, Ythdf2, Ywhah, Ywhaq, Zbed4, Zbtb18, Zfp207, Zfp280d, Zfp36l2, Zfp422, Zfp946, Zmym1, Znrf1
